Gene set: CRCGN014_HEPG2_3H:J19
Species: Homo sapiens
Database: Harmonizome dataset Carcinogenome Chemical Perturbation Carcinogenicity Signatures
Description: norethindrone 20.56 um perturbation at 3 h in HEPG2 (Carcinogenome)
Set type: small molecule perturbation
Association: gene-small molecule perturbation associations by differential expression of gene following small molecule perturbation
Measurement: gene expression by L1000 assay

Increased expression (59):
DDIT4, CBR3, MYLK, KIFBP, MYC, EGR1, CHN1, IGFBP3, ZNF589, CCL2, JADE2, PRKCD, P4HTM, CRTAP, PPARG, LOC128125814, HOXA10, TEX10, TIMP2, CHMP6, ZBTB18, CIAO3, AARS1, CASP2, IER3,
TRIB3, IKBKE, CCP110, ERO1A, RPL39L, FCHO1, ID2, MBD5, MAPKAPK5, CYCS, NOSIP, HDGFL3, MTHFD2, RFNG, GSAP, ABCC5, SCRN1, BACE2, STT3A, C2CD2, XPOT, ZFP36, KLHL21, TCFL5, EIF4EBP1,
CEPT1, POLD4, CNIH3, KDM5D, ARHGEF2, TERF2IP, CDKN1B, RFC2, MAST2

Decreased expression (47):
- FASTKD5 (FASTK mitochondrial RNA regulator 5)
- HSD17B11 (hydroxysteroid 17-beta dehydrogenase 11)
- LDHD (lactate dehydrogenase D)
- LOC124907782 (dual specificity protein phosphatase 22)
- NGRN (neugrin, neurite outgrowth associated)
- TLR4 (toll like receptor 4)
- TARBP1 (tRNA guanosine 2 -O-methyltransferase TARBP1)
- LAP3 (leucine aminopeptidase 3)
- YTHDF1 (YTH N6-methyladenosine RNA binding protein F1)
- ISOC1 (isochorismatase domain containing 1)
- CD320 (CD320 molecule)
- CCNB2 (cyclin B2)
- KHDC4 (KH domain containing 4, pre-mRNA splicing factor)
- VAT1 (vesicle amine transport 1)
- SLC7A5 (solute carrier family 7 member 5)
- PSRC1 (proline and serine rich coiled-coil 1)
- PCNA (proliferating cell nuclear antigen)
- DERA (deoxyribose-phosphate aldolase)
- OXA1L (OXA1L mitochondrial inner membrane insertase)
- SNX11 (sorting nexin 11)
- SLC35F2 (solute carrier family 35 member F2)
- ITGAE (integrin subunit alpha E)
- TLR1 (toll like receptor 1)
- ANKEF1 (ankyrin repeat and EF-hand domain containing 1)
- SLC25A44 (solute carrier family 25 member 44)
- ARHGEF3 (Rho guanine nucleotide exchange factor 3)
- MARCHF2 (membrane associated ring-CH-type finger 2)
- MSH6 (mutS homolog 6)
- ATG4A (autophagy related 4A cysteine peptidase)
- MRFAP1L1 (Morf4 family associated protein 1 like 1)
- BPHL (biphenyl hydrolase like)
- PSMD10 (proteasome 26S subunit, non-ATPase 10)
- TCTN1 (tectonic family member 1)
- SUCO (SUN domain containing ossification factor)
- ADAR (adenosine deaminase RNA specific)
- FCGR2A (Fc gamma receptor IIa)
- SYNPO (synaptopodin)
- RGS2 (regulator of G protein signaling 2)
- ANKRD10 (ankyrin repeat domain 10)
- DOCK4 (dedicator of cytokinesis 4)
- BLCAP (BLCAP apoptosis inducing factor)
- MARCHF8 (membrane associated ring-CH-type finger 8)
- XK (X-linked Kx blood group antigen, Kell and VPS13A binding protein)
- PRDM4 (PR/SET domain 4)
- UCN (urocortin)
- CST5 (cystatin D)
- IL18 (interleukin 18)
